GGNBP2
Homo sapiens, CM4AI KOLF21J CRISPRi Gene Perturbation Atlas, Harmonizome

Up-regulated genes (209):
ABCD2 ADAM7 ADGRF4 AGAP4 ALG10 ALX4 AMY1C APLNR AREG ASIC4 AZGP1 BIRC3 BRDT BTBD18 C4BPA C8orf48 CABS1 CALHM3 CALR3 CARS2 CASP4 CASP5 CBLIF CCDC187 CCDC83
CCL5 CEP41 CEP57L1 CFAP97D2 CHCT1 CHRDL2 COXFA4L2 CRIP1 CSE1L CST3 CXCR6 CYP1B1 CYP2C19 DCAF12L2 DCAKD DCST1 DCSTAMP DLL4 DYNLT2B ECM1 EDN1 ETV3L EXOC3L4 F2RL2 FADS6
FAM216B FAM9C FBXL8 FGF22 FGL2 FOXD1 FOXN4 FOXP2 GAD1 GALP GALR2 GAREM2 GGN GLT6D1 GPR153 GPR61 GPRC5A GRK1 H2BC5 H3C3 HLX HSPA9 IL17B IL36R IQCN
IRX1 ISL1 ITGB7 KCNT1 KHDC3L LAMB4 LCT LHFPL5 LIPH LMCD1 LMOD2 LRG1 LRRC26 LRRC74A LY6E MAB21L2 MAB21L3 MAGED4 MCEMP1 MCM3 MFAP5 MGST2 MIP MISP MMP13
MOS MOV10L1 MRPL22 MUSK MUSTN1 MYH7B MYPN NCR3 NKPD1 NLRP6 NPIPA8 NPIPB15 NPPB NRN1 NRROS NTF4 NWD1 OLIG1 OPLAH OR1L6 OR2AG1 OSTN PACC1 PADI1 PAGE4
PAX6 PCARE PCDHGB2 PDF PDZD9 PEAR1 PFN4 PGC PIM1 PIP PLA2G1B PLEKHJ1 PMAIP1 PMP2 PPP1R3A PRSS33 PRSS57 PTGDR PTGDR2 PTGS1 PTPN20 RASGRP4 RBFOX3 RBM15B RBM24
RBP4 REM2 RGCC RHD RNF7 S100P SCGN SDR16C5 SDR9C7 SH2D1B SLC22A8 SLC25A40 SLC39A12 SLC5A7 SLC7A4 SLC9C2 SLITRK2 SMARCA5 SMLR1 SNAI1 SNIP1 SOX18 SP6 SPEF2 SPMIP9
SUPT20H TAF9B TAL2 TBC1D26 TBC1D3L TFCP2 THEMIS TLX2 TMEM119 TMEM235 TMEM38B TNFSF8 TRIM7 TRPA1 TTC16 TTR TYMS UBA7 UBXN10 UMODL1 UNC45B UPK3A UPK3B URGCP VWA7
WFDC9 WT1 YPEL5 ZC3H12D ZDHHC19 ZMYND15 ZNF530 ZNF556 ZNF724
